Organism: Homo sapiens
Source: Enrichr library Proteomics Drug Atlas 2023
Set type: proteins whose abundance changes after treatment with a compound
Resource: https://www.nature.com/articles/s41587-022-01539-0

Up-regulated or higher (148):
ALDH1A1, ZNF276, ZNF525, ENO1, ST6GALNAC4, TRIB3, ZNF561, NMU, DPYSL4, F3, UBOX5, WEE1, APOBEC3C, ITGB2, TRAF5, IFI30, TRAPPC2L, ATPSCKMT, ZFP36, TRIM37, RGPD8, IGBP1, HMG20A, TIMM10, EMC10,
SLC4A11, NTHL1, ZNF436, TNIP2, NFKBIL1, RASSF8, BHLHA15, DDX46, TULP3, PLK2, GSE1, CBLL1, RAB20, CASP10, BRF2, ABCC5, DPP4, SEMA4G, DSE, ZBTB3, BLOC1S4, ZNF197, UBAP1, SPC24, RAB27B,
ZNF696, CEP72, SON, RNF115, CUEDC2, RNASEH2C, TMEM242, POMT2, ZIC2, TTC7A, IGFBP5, RALGAPA1, F10, SNRPF, TADA2A, PIMREG, SLC25A36, TCHP, MYADM, MAP2, KMT2C, ZCCHC10, ENTPD7, ALKBH3, CD320,
SELENOH, HAUS2, COL14A1, G2E3, PTTG1IP, MRC2, SGTA, CELSR2, SLC1A1, PHLPP1, BORA, ZBTB39, FBXL16, EPN3, ZNF146, ZNF239, METTL6, ZNF397, AEN, MPDZ, ZRANB1, ZNF91, ABHD17B, TYRO3, DENND4A,
PDE3B, DERPC, RAP1B, PWWP3B, MMACHC, EPHA5, GPX4, GREB1L, ANAPC10, ZNF564, CHST3, TMOD1, AP4S1, NKAPD1, GPX1, PNPLA8, TTC3, DOLPP1, USP27X, TRAPPC1, NOLC1, LRRC8A, RXRA, ACSM3, ZNF174,
B3GALNT2, LRFN3, PRRX2, SCAI, MBNL2, CNTNAP1, TANGO2, LRRIQ1, SLC25A44, HBA1, ASB7, NF1, PMF1, RNF185, TRMO, GRK5, FAM135A, NABP2, PCGF5, N4BP3, KCTD20, UQCRH, ZNF711

Down-regulated or lower (148):
ABCA3, ABCB1, ABHD11, ACTBL2, ADCK1, ADCY9, AGTRAP, AMN1, ANGPTL4, AP5S1, ARL5A, ATF1, ATG13, ATXN7L3, AZGP1, BCL7B, BET1, C1QTNF3, CAB39L, CALD1, CCNDBP1, CCNT1, CD40, CEBPZOS, CELSR3,
CENPB, CERS2, CLDN7, COA7, COL6A3, COL6A6, CPE, CPEB3, DBI, DGKQ, DMWD, DNAJB2, DOCK10, EIF1AX, EPDR1, FAM110C, FAM133A, FAM241A, FAT4, FBXL15, FBXO33, FBXO41, FRS2, GAB1, GLRX,
GMPR, GRID1, GTF3C6, HIVEP2, INHBA, INO80D, ISOC2, JARID2, LGMN, LIME1, LRIG2, LRRC45, LYRM7, MAN2C1, MEST, MFAP3L, MISP3, MKNK1, MPZL2, MYBL2, MYH2, NCOA4, NCOR1, NDFIP1, NFKBIE,
NHSL1, NPDC1, NR1D1, NUDT15, NXT2, PAQR7, PBLD, PCSK9, PEX11B, PEX19, PHLDB3, PIK3AP1, PITPNM1, PLAUR, PLEKHM1, PLOD2, POLR2H, PPP2R2B, PRELID3B, PRF1, RAB30, RNASE4, RNF5, SATB1, SATB2,
SBSN, SCNM1, SEC22A, SERPINE1, SFR1, SHFL, SIDT2, SIGIRR, SLC27A1, SLC33A1, SMARCD3, SNAI1, SUPT7L, TACSTD2, TADA2B, TBC1D13, TBP, TCEA2, THAP9, TIMM10B, TM7SF2, TM9SF3, TMEM185B, TMEM219, TMEM51,
TMLHE, TNS4, TOR2A, TRNP1, TTC39A, TXNDC16, UST, UTP23, VEZT, WDTC1, WNT16, ZBED2, ZBED5, ZC3H6, ZFYVE28, ZNF12, ZNF428, ZNF445, ZNF496, ZNF518B, ZNF646, ZNF652, ZSWIM9

Set: Cyanuric Chloride
